Organism: Homo sapiens
Source: Harmonizome dataset CM4AI KOLF21J CRISPRi Gene Perturbation Atlas
Set type: gene perturbation
Association: gene-gene perturbation associations by differential expression of gene A following perturbation of gene B
Measurement: gene expression by RNA-seq

Increased expression (279):
PROKR2, CACNG4, ANGPTL3, FAM156A, ZNF641, F5, TGFB2, NFE2, ASB2, KLHDC8A, KIF18A, TFEC, PCDHGA8, NUTM2G, IZUMO1, BBS5, ICOSLG, LDHAL6A, GPNMB, ZNF624, TOMM20L, SLC25A48, KLB, CD27, CCDC9B,
RIN1, ZNF837, NWD2, SLC22A2, MPP4, NFIX, HPGDS, ART1, SPHK1, CCDC87, SLC25A21, MYRF, LRRC66, TAS2R19, PDIA2, HES4, TXNDC8, NR1H4, PROKR1, ZNF492, PTGS2, SLC26A9, PRDM16, SLC26A4, SLC26A1,
RXFP2, ADGRE3, SHE, CCNB3, RASA4B, TUBB1, GABRA1, ZNF556, MFAP4, TRPV5, SUSD2, GCKR, TRIM73, MS4A15, TNC, FAM90A1, SLC25A45, NUDT18, PROB1, PTH2, TMEM82, PAX3, PAX7, KIAA2012, SLC5A11,
KRABD5, LDB3, KRT86, FMO2, ANO3, XKR3, RASD1, IMPG2, ABCA9, GATA3, SLC22A1, SYT15, C1GALT1, SMIM36, PLAAT4, CIROZ, PRR20G, RPS21-DT, SYT15B, PNMA8C, CFAP107, H2BC13, CFAP206, CHCT1, RTL5,
AJM1, CNTN3, PROM1, GDF6, ANXA13, C4orf17, MTNR1B, PCDHA2, ACTL10, IZUMO4, ZNF99, LTC4S, MS4A6E, CFHR3, SIX1, CATSPERD, UROC1, OR5B21, HAL, PABPC1L2A, PGA5, CCR7, CREB3L3, SLC9A2, TLR7,
TLR3, C1orf167, DNASE2B, OR2AT4, EGFLAM, MRC1, TBC1D26, C2orf66, CAMK2A, NPFFR2, C16orf78, CDH12, ALDH3B1, DRD2, RRH, IL1A, SLC22A24, SIAH3, DCLK3, HSPA1L, CRYBB3, FOSB, ZMYND12, ZNF365, PCDHGB4,
LRRC43, TCEA3, ERICH6, RNF112, TUBA8, KLHL1, RAD51D, RELN, CHRNA1, C1orf105, TSPAN16, TSPAN19, GPR150, KCNA3, MEIS2, CASQ2, CCNA1, NPY2R, SLC17A6, SLC36A2, UPK1B, FLRT3, LYPD1, SVOP, AICDA,
ITGB2, ZGLP1, TPPP3, SMIM17, HTR1B, NTN5, FERMT3, CPXM1, DND1, GALNTL5, CDCP2, SETD6, ARGFX, NWD1, CNDP1, ERAP2, GPR78, FRMPD2, CYP3A43, CLEC2A, SLX1B, AMDHD1, LPO, TMEM88, CEACAM20,
COL12A1, LVRN, F13A1, TMC8, HLA-DPA1, SYTL3, NAT16, CHRNB3, POTEI, MYL3, SLITRK6, CMSS1, HMCN1, CUL1, AGO4, MFNG, TRIP4, UGT1A8, BAZ2B, LRRC17, FHIP1B, CARMIL1, SYS1, HSPB2, EPHX3,
LZIC, SPDYE3, SGSH, VMA22, ENPP1, TRIL, LHPP, SLCO1A2, CNOT1, PSMA1, FIP1L1, GLI3, PLPP6, C6orf120, CHGA, CDC123, CDC42, CFAP97, RING1, PKP2, ETS2, DDX23, CNKSR1, DGLUCY, LARP1B,
TMEM185A, NLGN1, ZNF426, RUSF1, CHP1, PRKX, MAGOH, CCNH, CEP85L, CENPW, ADPRS, EDA, CAMKMT, ZNF250, SLC39A10, MYO5C, TMA16, BECN1, PPM1B, CXXC1, MED4, SORBS2, ADD3, NEXN, DMGDH,
SPIRE1, AP3S1, DIO2, EXOC8

Decreased expression (133):
LRRTM3 MLLT6 TRIM47 H2BC26 DNAH3 EME2 PPP1R1B ZBTB7C S1PR5 CBFA2T3 KBTBD11 UBR2 MALL ZNF597 CACNB1 NCAN RILP AJAP1 U2AF1 PADI3 FAF2 AKR1C1 GLIS3 CR2 CHL1
PKD1L1 BMP1 TP73 VEGFC ARAP2 KIRREL2 ZC3H11A KCNK13 COL13A1 C18orf32 CDH17 PLAC8 IDI2 SCN1B BCL2L10 FLRT1 MISFA CRCP IFT46 ACP7 KIF1C-AS1 NKAIN1 TMSB15C SLC22A8 NFKB2
CRTAC1 RPL23 DLC1 SPDYA MATN3 IRF6 AP1AR CCDC88B PTPDC1 NHLH2 SSC5D ZNF440 LOXL1 VWC2 SELENON MYL6 NDRG3 ZNF205 ME3 RPL41 ACIN1 NDFIP2 WFS1 RPUSD4 TRAPPC13
PAFAH1B1 PHF6 NBPF26 LRRC75B SALL3 ZNF329 SLC25A39 PHC2 HARBI1 ZBTB43 TMOD2 RALBP1 ARHGEF6 ZNF2 IPO7 P2RY1 RPS27L ABCC1 CCDC150 ZC3H15 CDC40 NUCKS1 FAM149A NAA50 PDLIM2
NOC4L RTKN2 POLR2C ARHGAP35 AFAP1L2 ACSM3 CDK17 KIAA1614 MANSC1 MME LPAR1 HAPLN4 CYRIB COA3 ZIK1 SYCP2L DRAP1 TMEM259 GATC TET2 AGA GAS6 SPATA33 ZNF12 NANS
ZZEF1 KCNC4 BCL7A LNPK GNPNAT1 TMEM147 PTBP3 CA11

Gene list: PSMD3
proteasome (prosome, macropain) 26S subunit, non-ATPase, 3. The 26S proteasome is a multicatalytic proteinase complex with a highly ordered structure composed of 2 complexes, a 20S core and a 19S regulator. The 20S core is composed of 4 rings of 28 non-identical subunits; 2 rings are composed of 7 alpha subunits and 2 rings are composed of 7 beta subunits. The 19S regulator is composed of a base, which contains 6 ATPase subunits and 2 non-ATPase subunits, and a lid, which contains up to 10 non-ATPase subunits. Proteasomes are distributed throughout eukaryotic cells at a high concentration and cleave peptides in an ATP/ubiquitin-dependent process in a non-lysosomal pathway. This gene encodes a member of the proteasome subunit S3 family that functions as one of the non-ATPase subunits of the 19S regulator lid. Single nucleotide polymorphisms in this gene are associated with neutrophil count. [provided by RefSeq, Jul 2012] (NCBI Entrez Gene Database, 5709)
